# Myrtecaine-140 mg/kg in Corn Oil-Rat-Heart-3d

Organism: Rattus norvegicus
Source: Enrichr library DrugMatrix
Set type: genes differentially expressed in rat or human cells and tissues after a compound
Resource: https://ntp.niehs.nih.gov/drugmatrix/

Up-regulated or higher (309):
Id1, Stx7, Wbp1l, Mrpl17, Ptp4a3, Spink8, Pola2, Cox19, Tob2, Adam15, Ubqln1, Ttc1, Baiap2, Anapc5, Slc25a20, Dst, Dennd5a, Gpc1, Ypel3, Pdk4, Cggbp1, Ap2m1, Esam, C1qbp, Lamp1,
Prodh1, Gda, Tst, Hfe, Pnpla2, Atp5mc2, C10h17orf58, Plcd1, Cd36, Manbal, Trir, Mxd4, Ndufb11, Ap1s2, Sox18, Usp2, Nsun2, Lzts2, Tcea3, Abhd18, Slpi, Mrpl43, Eif4ebp1, Dync1li2, Bhlhe41,
Rps20, Selenop, Mrpl10, Adi1, Psmb3, Rtl8a, Dnpep, Acss2, Map2k1, Nfe2l2, Urod, Naxe, Fxyd2, Fth1, Ppp1ca, Ube2b, Dcn, Prcc, S100a9, Etf1, Dab2ip, Stat3, Nucks1, Cmbl, Rps6,
Ctsf, Cops9, Ubl4a, Rpl10, Wbp2, Prpsap2, Tprg1l, Gpihbp1, Fbh1, Bckdhb, Vps29, Sctr, Bsg, Lias, Use1, Ddx1, Sult1a1, Itm2c, Laptm4b, Scp2, Alas1, Lamtor2, Dlc1, Mrpl15, Fahd2a,
Sertad1, Pgap6, Psma1, Rapgef5, Casq1, Slc7a6, Popdc2, Rraga, Anxa2, Ldhb, Itpa, Clns1a, Cyp4b1, Rps11, Mybpc3, Cuta, Atp1b1, Cisd3, Ankmy2, Cox5a, Gsta2, Ppp2ca, Glul, Cdc42, Pecam1,
Nop53, Tns1, Canx, Fbxw5, Hmga2, Penk, Ehd2, Scn7a, Npm1, Prdx2, Psma6, Pttg1ip, Ndufa5, Zeb1, Pnrc2, Itgb1bp2, Ucp2, Coq10a, Nlgn2, Psmb7, Gpcpd1, Wdr18, Slc25a4, Vamp5, Pitpnb,
Fh, Kat2b, Polr2i, Dexi, Arrdc2, Acaa2, Mrpl42, Macrod1, Mtarc2, Cox14, Maf1, Psmc2, Bst1, LOC100125365, Rtn2, Nptxr, Akr1a1, Klf15, Psmc4, Rpl10a, Kcnj8, Rbm10, Fmc1, Abcb6, Mcrip2,
LOC120101643, C7h8orf82, Cd74, Hmox1, Atp5f1d, Bles03, Sorbs2, Ivd, Myl3, Srp68, Ctsl, Lamtor1, Snw1, Srsf5, Cmc1, Ctbs, Klf9, Slc25a3, Nudt16l1, Cops4, Ptgr2, Acadl, Coq7, Babam1, Ndufb10,
Ube2g2, Timm23, Cln6, Cd63, Tbca, Hipk2, Resf1, Grpel1, Cox10, Rack1, Neurl2, Capn15, Sesn1, Isca1, Gpx3, Adprhl1, Dus1l, Uqcc2, Vegfb, Herpud1, Copz1, Acta1, Npy, Ndufa10l1, Gadd45a,
Psma4, Tpd52l1, Tmem50a, Ramp2, Stmp1, Id3, Commd8, Inhbe, Med25, Pecr, Eif3g, Per1, Cox7a2l, Higd2a, Smad5, Trim72, Csrp3, Hprt1, Oxr1, Ccl5, Htra3, Nme1, Akr1b1, Fundc1, Rpl12,
Pdk1, Calm3, Hrc, Mrpl28, Tmem134, Mypn, Ivns1abp, Ndufv2, Fkbp1a, Obscn, Fkbp5, Atg16l1, Ptgds, Cavin3, Mtch2, RT1-Da, Eif2b4, Rps19, Fam107a, Tbce, Eif2s1, Dpagt1, Eef2, Actn2, Psmd4,
Bola1, Rnf10, Sirt5, Esd, Kgd4, Ephx2, Ddc, Tmem126a, Sod2, Slc16a1, Rpl39, Ttn, Psmd11, Idh3g, Prps1, Pdp1, Itga7, Tle5, Anp32a, Pkp2, Ifngr1, Sulf2, Cycs, Eif5, Atp6v1c1,
Tmem256, Psme1, Rock2, Banf1, Perp, Plekhf1, Ncln, Tcp1, Txnip

Down-regulated or lower (291):
Ptpn11, Sgcb, Sypl1, Casq2, Vim, LOC100910973, Hspe1, Rpl32, Wsb2, Lgals1, Mlip, Hk1, Acadm, Myadm, Rhoc, Hsbp1, Mrpl53, Zfp36l1, Mtmr2, Jup, Chpt1, Krcc1, Gask1b, Dnajb6, Tmem38a,
Acadvl, LOC685548, Dusp3, Tmem14c, Lamb1, Papss1, Ehd1, Tpt1, Podxl, Ldb3, Cox8b, Nme2, Mrpl27, Pde4dip, Sdcbp, Rpl23, Pitrm1, Uqcrh, Uqcrc2, Tmem65, Fabp4, Rnpep, Pfdn1, Cfl1, Fblim1,
Hadhb, Cox18, Egln1, Bmal1, Mrpl18, Iars1, Atp5f1c, Vdac3, Ndufs7, Acta2, Prap1, Atp5f1a, Eif3h, Cav1, Vmp1, Sln, Hdac5, Faap24, Sptbn1, Flna, Col4a5, Inha, Qki, Immt, Stau2,
Miga2, Rps17, Slc35f5, Phlda1, Ybx1, Sdhd, Il2rg, Tppp3, Rpsa, Ugp2, Fabp2, Ibsp, Btf3, Hnrnpf, Postn, Klf4, Eln, Rpl6, Slco2b1, Polr2f, Atp5mf, Adra1b, Mgat3, Raly, Cryab,
Gstp1, Tyrobp, Ndufs6, Cltc, Sert1, Etfb, Samm50, Hspa5, Nnt, Lix1l, RGD1561181, Atp5po, Ppp2r1b, Xirp1, Csde1, Tpm1, Mrps5, Hltf, Marcks, Cs, Trak2, Fam111a, Rab5if, Mpc1, Acot13,
Wdr13, G0s2, Dot1l, Arhgap18, Psma2, Mgp, Trak1, Rbis, Kank1, Adamts1, Actr10, Ccn2, Amfr, Mims1, Dsp, Spcs3, Bcap31, Mrps25, Dlat, Mef2a, Fos, Zfp36, Zc3h15-ps3, Rere, Luc7l2,
Ddx27, Dstn, Klc2, Prph, Son, Zfand6, Dnaaf9, Egr1, Selenof, Dynll1, Dyrk2, Ahdc1, Rhobtb2, Hspb7, Alpk3, Ccng1, Igfbp5, Hmgn3, Ccnd2, Ciao2b, Cdv3l1, Retreg1, Lmcd1, Mtss1, Cd48,
Retsat, Sparcl1, Ciapin1, Hspa8, Bri3, Pabir1, Rmnd5a, Rnase4, Cpt1b, Pdlim3, Pkdcc, Clu, Ccni, Vegfa, Rps8, Ostf1, Loxl1, Dock9, Depp1, Atp5mc3, Glod5, Apoa1, Apoo, Hspb6, Cox7b,
Stard7, Uba2, Kiaa1191, Eef1b2, Ndufb5, Ranbp9, Mfn1, Zfp638, Cpd, Fabp1, Cisd1, Btg2, Lum, Anxa1, Ifrd1, Ltap1, Irf2bpl, Nptn, Acsl3, Snx3, Hibadh, Clpx, LOC690109, Rangrf, Hadh,
Cxxc5, Rrad, Nudt4, Slain2, Atp2b1, Akt1, Col6a1, Hnrnpk, Suclg1, Pacsin2, Tceal9, Ndufb7, Gja1, Hspb8, Fhl1, Copa, Lmf2, Vtn, Ran, Anxa5, Jun, Tfrc, Acd, Nrep, Nudt3,
Dhrs11, Pgk1, Nexn, Ndufs2, Vdac2, Ndufa3, Ywhah, Cavin1, Abra, Mrpl30, Myh9, Ndufb8, Tcf4, Slc38a2, Sorbs1, Tjp1, Fam120a, Arf4, Kmt2b, Ltbp4, Arhgap21, Camk2n1, Cxcl12, Txlnb, Crat,
Btbd1, Lig4, Tubb5, Tnni3, Smpd1, Atp5mc1, Pacc1, Rps3a, Plxnd1, Pcbp1, Timm10, Atf3, Col14a1, Rbm39, Akap17a, Hectd1
